Organism: Homo sapiens
Source: CM4AI KOLF21J CRISPRi Gene Perturbation Atlas, Harmonizome

Up-regulated genes (204):
OSGIN1 TPPP2 ANGPTL8 OR3A3 C3AR1 SPATA25 FOXQ1 KCNA2 PLEKHM1 TRRAP BRD3 SCAF11 GPR21 OLAH BTC PTPRG KHDC1L NXPE1 PAX1 TMEM52B A3GALT2 SLX1A INSL6 OR2A25 APOL6
CPSF3 BCL2A1 UCN DPY19L1 PEX11G CLDN16 SLX4 SH2D1B PACSIN2 TMC8 ERMN A1CF SLA2 COL17A1 DMKN C2CD4B ART5 ZNF281 MSMO1 GPANK1 OLFML1 ADH1B MLC1 HNF1B MFAP5
ZNF703 ZNF534 LCN12 GBP1 CLDN34 EFCAB3 NR4A3 PLIN4 SERPING1 TIE1 BAIAP2L1 CAPN11 H2AC1 C4orf51 PCP4 ALDH8A1 CLIC3 TRPV5 CXCR6 MIA MS4A13 CATSPER3 DAO MSX1 ETV3L
REP15 RTBDN ALOXE3 OR13G1 SUGT1 ZMYM6 FNDC4 PEAK3 NHLRC1 TMPRSS11F CMSS1 TBX21 FAM161B TMEM179 SAE1 KHK NPIPA8 UBE2D3 VWA3A EMC9 WEE2 CLXN DNASE1L3 CFAP45 TMEM182
LRRC71 DGCR6 CXorf65 C1orf105 DNMT3L STMND1 AP3M2 GRIK5 SNAI2 PITX2 KRT80 CXorf58 HORMAD2 C19orf67 RD3 MIOX CEMP1 TAFA3 EGR2 TRIML1 AKAP1 PRSS35 SIGLECL1 VAT1L ACOD1
SAMD7 ABCA10 TBX22 EDEM1 GRIN3B KLF4 GRAP2 SLC5A1 CEP250 H3-7 CHRNA1 CDH10 LKAAEAR1 PALS1 MAN2B1 ATF2 C1orf185 PPP1R27 SNRNP27 TMEM35B LRRK2 C22orf31 KCNC2 VAX2 SNTN
FMO2 UTS2R PDE7B S100A1 CNOT2 OSGIN2 KRT15 DIPK1B LTF GGN ZNF613 NLRP3 MYOC STMN4 CFAP126 SLC45A2 TRIM55 UPB1 GALNTL5 OIT3 CCDC17 TLDC2 DCAF12L2 CEACAM21 TTC36
CHRNB3 RASL10A SAMD15 PFN4 NUPR1 CLEC19A IL21R SIGLEC15 OR52A5 WNT3 TM4SF1 CXCL1 NCR1 PRICKLE4 OR14A16 ERVW-1 CHRDL2 SPINK9 OR8D4 HIC1 RRH BHLHE40 SCIN TRIM42 TTI1
PIGL LAMP5 SLC17A8 ZMYND12

Silenced gene: DMRTC1
